Gene set: STAT5B
Species: Homo sapiens
Database: Harmonizome dataset CM4AI KOLF21J CRISPRi Gene Perturbation Atlas
Description: signal transducer and activator of transcription 5B. The protein encoded by this gene is a member of the STAT family of transcription factors. In response to cytokines and growth factors, STAT family members are phosphorylated by the receptor associated kinases, and then form homo- or heterodimers that translocate to the cell nucleus where they act as transcription activators. This protein mediates the signal transduction triggered by various cell ligands, such as IL2, IL4, CSF1, and different growth hormones. It has been shown to be involved in diverse biological processes, such as TCR signaling, apoptosis, adult mammary gland development, and sexual dimorphism of liver gene expression. This gene was found to fuse to retinoic acid receptor-alpha (RARA) gene in a small subset of acute promyelocytic leukemias (APLL). The dysregulation of the signaling pathways mediated by this protein may be the cause of the APLL. [provided by RefSeq, Jul 2008] (NCBI Entrez Gene Database, 6777)
Set type: gene perturbation
Association: gene-gene perturbation associations by differential expression of gene A following perturbation of gene B
Measurement: gene expression by RNA-seq

Increased expression (247):
TSGA13, ALKAL1, TRIM50, RGS8, CXCL2, TACR2, WDR87, ERVFRD-1, F2, VAX2, EPN3, PCDHA11, RERGL, CELF6, OSTN, NMBR, ADAM21, GARIN6, PHOX2A, CIMIP3, CDHR5, VWA3A, B3GNT8, ANXA10, GPR149,
CCDC87, HCST, KCNA7, IL6, NXPH3, SERPINA11, FPR1, ITK, NAPSA, TAS2R5, OR8A1, IGFL2, OR4N2, FGF21, JAG1, TMEM95, ENPP7, TM4SF5, CRH, S100A1, CRX, CTXN3, SHE, GNG13, NPIPA8,
TRPC5OS, CSNK2A3, UBA7, LOC107986837, TRIM73, TBX15, BLK, MRPL53, HBA1, FAM90A1, FETUB, GRIA2, TAS2R8, MFAP5, ITIH6, PNMA6F, PNMA8B, GIPC3, HAO2, ALDOB, ZAR1, YIPF7, AVPR1A, MYH4, HTRA4,
CFAP157, ODAPH, GARIN4, SMIM45, SPAAR, H4C14, SERTM2, PEAK3, IHO1, STPG3, MEIOSIN, PPDPFL, CYP4F8, MYEOV, BARX1, SBSN, LOC124901449, CASP14, CCR9, KLRF1, MIP, NPIPB9, LDHAL6B, VCX3B, TARM1,
FRY, GC, ZNF441, IMPG1, GATA6, LTK, SOAT2, ASZ1, COX8C, LRRC73, SCN10A, PDCD1, NPFFR1, CPA3, CDH10, CYS1, COX6A2, CGB7, ENTPD3, DRD5, OR52K1, MUC13, CAMK2A, TSPAN32, IL17REL,
CCL27, OR56A3, ZNF541, GRK1, CRYBB2, S100Z, KLF1, CLEC18C, ISLR, TEKT2, FAM151A, SP140L, MEPE, CNGB1, NPY2R, C22orf31, TMEM255A, GOLGA8S, ITGAD, CASQ1, GSC2, TEX19, LRRC19, HK3, HLA-DQA1,
CTXN2, ARL13A, C7orf33, OTOP2, TAGAP, WFDC8, IL17A, TMPRSS12, OR6J1, ABCA4, ANKRD33, RNASE1, BPIFC, TDO2, SPAG8, MCF2, GREM1, NLRP8, TMPRSS15, NRGN, CD226, GHRH, SPON2, WFDC11, GNG2,
PCK2, IFT122, DHDDS, IL3RA, CEP89, KDSR, ENTPD6, CIPC, STK4, PCNP, CCDC183, SMC1B, ADM5, SLC35A4, PGS1, FAM3B, RAD54L, CATSPERZ, CTSO, CHST5, EFS, CNN1, ZNF98, ZBTB18, RNF128,
CSF1R, LINGO1, PAM16, ARFGEF2, CCL25, CXCL1, LEKR1, SLC28A1, TTPA, RASGRP3, TCP1, TTF1, HSPBP1, WDR17, DIRAS1, CNTRL, AMACR, OSGEP, RAB10, GEMIN4, FOXO3B, FEZ1, NANS, RPA1, EPHB1,
FIZ1, PRNP, DYNC2I1, THAP11, SEMA3D, RBM41, NOM1, LRFN4, HEY1, PIP5K1B, RPS7, ELOC, SLX4IP, DTNA, BHMT, TJP2, ATF4, SAYSD1, TMUB2, DDIT4L, SFXN4, UPF1

Decreased expression (101):
- NABP1 (nucleic acid binding protein 1)
- MMP28 (matrix metallopeptidase 28)
- SH3TC2 (SH3 domain and tetratricopeptide repeats 2)
- NRIP2 (nuclear receptor interacting protein 2)
- PGBD2 (piggyBac transposable element derived 2)
- STAT5B (signal transducer and activator of transcription 5B)
- BTN3A2 (butyrophilin subfamily 3 member A2)
- LRRC63 (leucine rich repeat containing 63)
- SERPINA5 (serpin family A member 5)
- PIK3IP1 (phosphoinositide-3-kinase interacting protein 1)
- OR56A1 (olfactory receptor family 56 subfamily A member 1)
- RNF112 (ring finger protein 112)
- GNG8 (G protein subunit gamma 8)
- CCDC17 (coiled-coil domain containing 17)
- ZNF396 (zinc finger protein 396)
- UPK3A (uroplakin 3A)
- SNAI3 (snail family transcriptional repressor 3)
- ATP6V0D2 (ATPase H+ transporting V0 subunit d2)
- ARID5A (AT-rich interaction domain 5A)
- POU5F2 (POU domain class 5, transcription factor 2)
- OR4M2 (olfactory receptor family 4 subfamily M member 2)
- GALNTL5 (polypeptide N-acetylgalactosaminyltransferase like 5)
- SH2D7 (SH2 domain containing 7)
- GABRA1 (gamma-aminobutyric acid type A receptor subunit alpha1)
- INHBA (inhibin subunit beta A)
- NRROS (negative regulator of reactive oxygen species)
- ZC2HC1B (zinc finger C2HC-type containing 1B)
- DEFB131B (defensin beta 131B)
- SFTPD (surfactant protein D)
- ACSBG2 (acyl-CoA synthetase bubblegum family member 2)
- TTLL2 (tubulin tyrosine ligase like 2)
- GRIN3A (glutamate ionotropic receptor NMDA type subunit 3A)
- CCDC38 (coiled-coil domain containing 38)
- PLD6 (phospholipase D family member 6)
- SBSPON (somatomedin B and thrombospondin type 1 domain containing)
- CIMAP3 (ciliary microtubule associated protein 3)
- SH2D3C (SH2 domain containing 3C)
- ZNF845 (zinc finger protein 845)
- FLNC (filamin C)
- ZNF222 (zinc finger protein 222)
- EPHA2 (EPH receptor A2)
- WDR36 (WD repeat domain 36)
- SLC2A10 (solute carrier family 2 member 10)
- LGR4 (leucine rich repeat containing G protein-coupled receptor 4)
- MSANTD3 (Myb/SANT DNA binding domain containing 3)
- SLC3A2 (solute carrier family 3 member 2)
- FAM13C (family with sequence similarity 13 member C)
- NPHP1 (nephrocystin 1)
- DTWD2 (DTW motif tRNA-uridine aminocarboxypropyltransferase 2)
- CLVS2 (clavesin 2)
- NDST2 (N-deacetylase and N-sulfotransferase 2)
- TXNDC17 (thioredoxin domain containing 17)
- EXD3 (exonuclease 3'-5' domain containing 3)
- PDHB (pyruvate dehydrogenase E1 subunit beta)
- MMADHC (metabolism of cobalamin associated D)
- TMEM191C (transmembrane protein 191C)
- MAL2 (mal, T cell differentiation protein 2)
- LCP1 (lymphocyte cytosolic protein 1)
- SBK2 (SH3 domain binding kinase family member 2)
- INSYN2B (inhibitory synaptic factor family member 2B)
- TRAPPC12 (trafficking protein particle complex subunit 12)
- NAT9 (N-acetyltransferase 9)
- TRIM2 (tripartite motif containing 2)
- HBEGF (heparin binding EGF like growth factor)
- NUDCD2 (NudC domain containing 2)
- RASL10B (RAS like family 10 member B)
- CTSD (cathepsin D)
- RASL11A (RAS like family 11 member A)
- YY2 (YY2 transcription factor)
- PAQR3 (progestin and adipoQ receptor family member 3)
- HMGB3 (high mobility group box 3)
- CEP128 (centrosomal protein 128)
- MIOS (meiosis regulator for oocyte development)
- GRIK5 (glutamate ionotropic receptor kainate type subunit 5)
- BTBD6 (BTB domain containing 6)
- JPT2 (Jupiter microtubule associated homolog 2)
- PTCH2 (patched 2)
- MYL6B (myosin light chain 6B)
- GCHFR (GTP cyclohydrolase I feedback regulator)
- BBS5 (Bardet-Biedl syndrome 5)
- ARB2A (ARB2 cotranscriptional regulator A)
- TMEM121B (transmembrane protein 121B)
- MRPL9 (mitochondrial ribosomal protein L9)
- LMO2 (LIM domain only 2)
- AKR7A2 (aldo-keto reductase family 7 member A2)
- POMK (protein O-mannose kinase)
- PPM1F (protein phosphatase, Mg2+/Mn2+ dependent 1F)
- SSC5D (scavenger receptor cysteine rich family member with 5 domains)
- MAP3K7 (mitogen-activated protein kinase kinase kinase 7)
- SYNJ2BP (synaptojanin 2 binding protein)
- SYNPO (synaptopodin)
- ACIN1 (apoptotic chromatin condensation inducer 1)
- TMEM9B (TMEM9 domain family member B)
- ADAM9 (ADAM metallopeptidase domain 9)
- PPIL4 (peptidylprolyl isomerase like 4)
- NAA20 (N-alpha-acetyltransferase 20, NatB catalytic subunit)
- ZNF528 (zinc finger protein 528)
- FAT1 (FAT atypical cadherin 1)
- LY75 (lymphocyte antigen 75)
- CHRM5 (cholinergic receptor muscarinic 5)
- ZKSCAN4 (zinc finger with KRAB and SCAN domains 4)
